Organism: Mus musculus (genes given as human orthologs)
Source: Harmonizome dataset RummaGEO Gene Perturbation Signatures
Set type: gene perturbation
Association: gene-gene perturbation associations by differential expression of genes across RNA-seq samples from NCBI GEO
Measurement: gene expression by RNA-seq

Increased expression (701):
USP22, BZW2, EIF3M, CACNA1A, RAB20, MAP2K2, RANBP2, TSN, UTP15, RPS6, RPL22, DNAJB9, SET, FAM76A, NDUFA7, TMEM120A, SCARF1, MGA, SMIM40, RNF11, SLC2A7, POLR1H, TOMM20, POLR3H, SMIM13,
CCDC9, DDX49, IGDCC3, UBTD2, MTF2, ANPEP, GABPB2, ARPC1A, RPS29, ACYP2, EIF1AD, LBR, AP4B1, ATXN3, TMEM59, SARDH, NIPA2, LFNG, TMEM41B, TIMM13, ULK1, SNRPA, TOMM22, PLEKHF2, RFLNB,
METTL2A, RPL3L, CAB39, MRPS26, GRIA1, UBE2J2, PNKP, NUB1, NELFE, MDP1, VPS26B, SLC71A1, OTUD6B, UBE2O, GTPBP4, QSOX2, PRMT5, SOX15, FUT2, ZFP1, L2HGDH, GPR161, DNAH3, NOC2L, FGFRL1,
NOB1, CRB3, PPIL1, RPL7A, ATP5MC3, ISG20L2, NXT1, LENG1, CCT6A, PFDN6, POLH, ARHGAP11A, RPS8, SLC25A41, CDK2AP1, RPL13A, CCAR1, RPS19, ESF1, SERINC3, NUDT21, VKORC1L1, HSPBP1, DDX10, SOX13,
RPL36AL, POLR1E, FOXE1, RAB11FIP1, GTF2H5, B4GALNT1, NOP58, BRIP1, S100A13, ZMYND12, ADAT3, POLDIP3, RAD51AP1, TOMM6, NR2C2, FAM131C, PAK2, APRT, CFAP126, HSD17B14, YTHDF2, ACADS, CST7, RPS25, CAAP1,
MKRN1, GIP, KTI12, DIS3, DDX27, MTREX, RPS15, CDC5L, PPM1N, IPO5, FAM43B, RAB24, EIF3B, DEF8, NEURL2, PDF, HRAS, SERP1, CYP17A1, NOP16, BBS2, NOP10, BZW1, DNAJC15, NDUFS8,
RPS18, ODC1, MOGAT1, TGS1, INTS1, RNPC3, CLPP, RPL37A, TMCO2, MRM3, DDX20, DHPS, IPO7, EMC3, C11orf98, GORASP1, CRELD1, ABCF1, BAG1, RPL24, CACNB1, GPX4, FUT9, TRUB2, GAN,
LYSET, MFSD12, RBSN, SEM1, BRAF, SNAPC5, TRA2A, CIDEA, C22orf39, PSAP, DRAM1, ATP5MK, PLCD4, SHISAL2B, CD47, LRRC39, CPSF6, MCL1, TINAGL1, YWHAQ, FANCD2OS, NSUN5, DUSP28, MRPS6, ARFRP1,
LST1, HSD17B6, SMARCA5, UQCRB, DYRK4, NDUFA12, WDR12, MRPL52, RPS11, UTP11, KBTBD2, ATG3, FLVCR1, RPS26, RPS16, EIF4G2, EIF6, HEATR3, ASH2L, MMP24, SRSF10, ZNF410, C1QTNF4, QNG1, LTK,
CASC3, SLC19A3, IDH3B, RPL10A, SSR2, YEATS2, RPS28, MAP1LC3A, MSTO1, COX4I1, C21orf58, FAM174C, PRR12, PDP2, ATP5ME, CEBPZ, RPS5, ADAMTSL4, INTS7, SIGIRR, SLC12A2, CCT6B, AIFM3, FYRD1, TRABD2B,
CMSS1, RNASEH2A, COX7C, RELT, NSUN2, EXOSC6, RWDD1, NUDT4, GABPA, POLR2F, TMED5, SMYD5, AURKAIP1, KIF11, PSMB7, PHYHD1, LYAR, COA7, C6orf120, PIGG, KIF3C, CCDC126, TOR2A, NPL, GLMP,
SRPRA, PFKFB3, C1orf115, PTRH1, RPL4, TRIP13, COPS6, DEFB124, KCNK6, TMEM50B, PLAC9, MDN1, SKA1, PIN1, TASOR, SLC46A1, PCGF5, BNIPL, CENPT, NEMP1, TNPO3, RPRD1A, RPS14, ARPC5, RPL9,
NANOS3, DDX21, RASGRP4, ELOA, GNL3, TMC6, TALDO1, TRAF2, PLEKHM2, SIMC1, RNF7, INO80C, NLRP3, NPR1, C7orf25, CYB5R1, POLR1A, GPD1L, RPL21, OVCA2, MAIP1, CHCHD2, RSL24D1, GPN1, SUN1,
EVA1B, UNC119B, HACL1, PGM3, RPS9, COX7A1, UBXN11, NCBP2AS2, KNOP1, PRR13, ERCC1, TRAPPC4, EI24, WAS, YRDC, ITGB7, ADRM1, FOXR1, CTRL, TNKS2, DPM1, ZNF444, ERLN, AKAP8, INTS15,
GTF3C6, HCRT, NUFIP1, SMOC1, MARVELD1, CEP63, HSBP1L1, C19orf53, ZNRD2, NOM1, HNRNPM, COLGALT1, HADHB, FLVCR2, MYADML2, SPRED3, NDUFC1, POLR1C, OLA1, PTMA, BAZ1A, TMEM130, GPATCH4, PIP5K1A, SNRPA1,
RPS10, ARMC6, CSTF1, GRSF1, RAB19, ITPA, RPL27A, SIKE1, RPL10L, SLC13A2, RC3H2, GRIPAP1, HPDL, CRYGS, NELFB, PHKG2, CHPT1, EXOSC5, SF3B5, SH3BP5L, KLF9, CCDC107, PRKCD, RPL14, UAP1L1,
TANGO2, SAPCD2, LAMC3, SGPP1, EVA1A, PA2G4, RANGAP1, L1CAM, GOLGA1, PPRC1, RPS27A, TRMT61A, CEP250, RAD21, RPL32, DDX47, NPC1L1, SRSF6, ZBTB35, PSMD8, ETV6, DPPA2, CIAO3, CREBRF, MED29,
FGF4, SURF2, NOA1, POLR2E, TFG, TAF1C, MYO15A, STAM2, WIPI2, SLC25A36, BUD31, LMAN1L, RUVBL1, CD2BP2, RNF6, HMGN2, UBXN1, FAU, FAM167B, ADNP, RPS23, ATG4D, TBCB, TMEM63A, NIFK,
RPS20, PPHLN1, MYG1, TRIR, TIPRL, LMOD1, RWDD4, ECI1, TAF1D, TMEM184C, COX6A1, DNAAF2, NOL12, RPL6, MIF, OXLD1, CX3CL1, MRPL20, ATP6V0E1, LIPH, PHETA1, TPR, NTMT1, CGGBP1, SPMIP10,
ADI1, CBX3, TMEM145, RPL35A, GMPPB, SLC15A1, OSBPL6, SOAT2, COMMD7, TCP1, LARP4, LINC02560, ELOB, COA6, SLC5A6, PKN3, NSA2, PQBP1, CHEK2, PABPC1, PHRF1, SPMAP2, MPDU1, IFNGR1, RPL7,
LARP1, FKBP4, MRPS28, EMC4, ALLC, LY75, TIPE2, DPPA4, KDM5A, COX4I2, CCDC125, BOLA2B, MRPL46, TOP2A, WDR18, PLCD3, GEMIN2, DNAJB14, PAM16, RPL35, LUC7L2, ESRRA, PMM1, ZNF644, PTTG1IP,
SDF4, LIME1, DIMT1, MSN, SNX5, AP4S1, SLMAP, PTPN1, MDH2, PDCD2, EIF3A, PDCD10, ITGB5, FEZ1, GON7, RAB42, CALM3, MRPL28, EML3, NFATC3, CMTM4, TIMP1, NFYB, RLF, IMP3,
CYTH2, MCCC2, BLOC1S2, TPM3, MAT2A, RPL7L1, NDUFAF1, ATP5IF1, KLHL7, ADSL, POLR2D, TOR1AIP1, SYNPR, DNPH1, YME1L1, POLR3B, ARL8B, CRLS1, PGAP2, RPLP2, SSBP1, ING1, NF2, ELL2, C9orf50,
EIF5, TMEM115, RNF125, TOR1B, SPATA25, FAXDC2, ZNF143, FAM240A, STRAP, PSMD13, PLEKHM3, GTPBP3, GET3, IVNS1ABP, PAFAH1B2, ZNF771, RPL36, ACSBG2, IPO11, CNP, TSPAN4, PAPOLA, VPS51, CUL3, HMGB2,
SNRPC, NT5C, P3H4, LSG1, C6orf132, TMEM191C, MRPL4, LBHD1, JMY, GXYLT1, FOLR1, OTULIN, MRPL51, MMP19, RPS21, TIAL1, TRIM33, USP16, SLC25A44, TOR1AIP2, NDUFB10, NFE2, PDCD11, NIPAL1, RAB5A,
ECHDC2, PPM1A, ATP13A3, ICAM2, CLPX, RPL28, SMARCC1, UTP3, RPS17, CTSZ, RPL18A, BCLAF1, TUFM, MEI1, FANCF, ADCK5, EIF5B, RCOR1, COMMD4, EID2, SPATA33, RPS24, PLOD3, NIP7, EIF2S1,
KDM5B, NHSL3, DYNC1LI1, EDF1, SNRPD2, CRNKL1, SLC8B1, SLC5A11, WDR74, RPLP1, PSMB10, SHISAL2A, SULT2B1, R3HCC1, INO80, PI4K2A, RPL13, TSC22D2, HAUS6, SLC51A, APEX1, WDR55, CIITA, FKBP10, GABRD,
POLR2H, PROSER2, CHD1, GTF2F1, SOS1, MTX2, MYL3, CCNT1, SLC29A2, LSM8, TFB2M, CFAP157, CBX8, TOMM7, USP29, PSMB1, NT5C3B, LARP1B, ATP5F1D, EMG1, EMID1, ITPKC, MRTO4, SELENOT, CD52,
ZDHHC7

Decreased expression (1018):
A1BG ABCB7 ABCD2 ABHD4 ABI1 ABI3BP ABLIM1 ABRAXAS1 ACAP2 ACBD3 ACD ACSL3 ACTG2 ACTR1A ADAMTS18 ADCY8 ADGRB3 ADH1C ADH5 ADK ADM2 ADSS2 AFAP1 AGBL3 AGK
AHSA1 AK2 AKAP10 AKAP6 AKAP7 AKIP1 AKIRIN2 AKR1B1 ALDH1A2 ALDH9A1 ALKBH5 AMMECR1 ANGEL2 ANKRD17 ANKRD44 ANKRD66 ANKS4B ANO10 ANXA7 AOPEP AP1M1 AP3M1 APLF APOO ARF1
ARFIP1 ARHGAP12 ARHGEF39 ARID5B ARL13B ARL6 ARLN ARMC10 ARPC1B ARPC5L ARPP19 ASB4 ASB8 ASF1B ASGR2 ATAD1 ATF3 ATG5 ATL2 ATP4B ATP6V1G1 ATXN2L AUH AVEN AVPR1A
AWAT2 AXIN2 B9D1 BAG4 BAIAP2L1 BBS9 BCAR3 BCL2L1 BCL2L10 BDH1 BDKRB1 BET1 BFAR BFSP1 BIN3 BIRC2 BMAL1 BMAL2 BMP15 BMP2K BMPR1B BMX BNC1 BORCS5 BPGM
BRDT BROX BSCL2 BTBD10 BTF3L4 BTG4 BTLA C10orf90 C11orf65 C16orf86 C16orf96 C1orf21 C20orf204 C2CD5 C2orf42 C2orf76 C5orf22 C5orf52 C6orf118 C8G CA1 CA10 CA2 CA9 CALM1
CALN1 CAMK1D CAMK4 CAMKMT CANT1 CAPN9 CAPZB CCDC14 CCDC146 CCDC170 CCDC186 CCDC50 CCDC60 CCDC69 CCDC73 CCDC82 CCDC90B CCM2L CCNB2 CCNDBP1 CCNG2 CD160 CD226 CD300C CD300LF
CD55 CD7 CDC42BPA CDC42SE2 CDK17 CDK20 CDK2AP2 CDO1 CDR2 CEACAM20 CENPN CENPO CENPU CENPV CENPX CEP164 CEP41 CEP55 CEP57L1 CEP70 CETN3 CFAP300 CFAP58 CFAP97 CFL1
CHCHD3 CHD6 CHEK1 CHMP3 CHN1 CHODL CHRNG CIAO2B CIAPIN1 CIB4 CIMAP1D CIT CKS1B CLDN34 CLEC12A CLEC4G CLIP4 CLVS2 CMC4 CMKLR1 CMTM2 CMYA5 CNN3 CNOT11 CNOT3
CNOT4 CNOT6L CNOT7 CNTD1 CNTN6 COG6 COL10A1 COMMD3 COPZ1 COQ10B COX10 COXFA4L2 CPEB1 CPED1 CPNE9 CPSF4L CPVL CRBN CREB3L4 CRTAC1 CRYM CS CSMD3 CSRNP2 CSTPP1
CTBP2 CTNNA2 CTNNAL1 CTPS1 CTXN2 CUL1 CYTH1 DAAM1 DAB2 DAP3 DAZAP2 DAZL DBH DBNDD1 DCAF12 DCAF8 DCAKD DCLK2 DCP1A DCP1B DCP2 DCTN5 DCUN1D1 DCUN1D4 DDB2
DEDD DENND6A DERL3 DHRS1 DHX57 DLGAP4 DNAH8 DNAJB4 DNAJC11 DNAJC14 DNAJC8 DNAL4 DNM1L DNM3 DOK5 DPH6 DPP6 DPY19L1 DPY19L2 DPYSL3 DRAM2 DRC11 DSC3 DUSP12 DUSP14
DUSP18 DYM DYNC1I2 E2F4 E2F5 ECHS1 EEF2K EFCAB6 EGFR EHBP1 EHD4 EHF EIF1B EIF4E1B EIF4E3 EIF4ENIF1 ELAVL2 ELF2 ELMOD2 EMC2 EMP2 EMX1 ENOX1 ENPP5 ENY2
EP400 EPB41L4A EPDR1 EPSTI1 ERG28 ESR2 ETS1 EXO1 EXOC1 EZH2 EZHIP FAM107B FAM110C FAM13C FAM187B FAM193A FAM241B FAM3D FAM53C FANCC FARSB FBXL17 FBXL5 FBXO28 FBXO43
FBXO8 FBXW4 FCGBP FDX1 FER FERMT2 FEV FGD6 FHIP1A FIP1L1 FKBP5 FMC1 FMN2 FMNL3 FMO3 FNBP1L FNDC3A FPGT FRAS1 FSHR FXYD6 G6PD GAB2 GALM GARIN2
GBF1 GCK GCKR GEMIN7 GFRA4 GGCT GIPC2 GKAP1 GLIS1 GLRB GLRX5 GMPR GNA14 GNAS GNB5 GNG12 GNG3 GNG4 GNG5 GNPDA2 GNPNAT1 GNRH1 GOLGA5 GOLGA7 GPN2
GPNMB GPR84 GRAMD1C GRHL1 GRIN2B GRM4 GSAP GTF2A2 GTF2B GYG1 HBS1L HELQ HEXD HHAT HHLA1 HIBADH HIRIP3 HIVEP1 HM13 HMCES HMG20A HMGCLL1 HMGCS1 HNF1B HPF1
HSBP1 HSD17B7 HSDL2 HSF2BP HSF5 HTR5A IBTK ICA1 IDH1 IDI1 IFT43 IFT80 IFT81 IGSF3 IL10RB IL12RB2 IL17C IL20 IL23R IL7 ILDR1 IMMP1L IMMT INCA1 INPP4B
INSIG1 IPCEF1 IPO9 IQCB1 IQCF5 IQGAP2 IREB2 ITGA9 ITGB1BP1 ITGBL1 ITPK1 ITPR2 ITPRIP ITSN2 IZUMO1R JAG1 JAK1 JAM2 KBTBD11 KBTBD7 KBTBD8 KCNIP1 KCNK1 KDELR1 KDM1B
KIAA1217 KIF17 KLHDC1 KLHDC2 KLHDC3 KLHL13 KLHL14 KLHL32 KLHL8 KLRB1 KNSTRN KPNA3 KRT12 KRT20 KRT25 KSR2 LAMA1 LAMP5 LAPTM4B LCP2 LDHB LEF1 LHPP LHX8 LINGO2
LIPT1 LMBR1 LMO1 LMO7 LPCAT2 LPL LRP1B LRRC27 LRRC28 LRRC40 LRRCC1 LRRFIP1 LRRFIP2 LRRIQ3 LSM14A LY6E LYPD3 LYPD6B LYPLAL1 LYRM4 MACIR MACROD2 MAD2L1 MAEA MAP1B
MAP2K1 MAP2K4 MAP3K6 MAP9 MAPK3 MAPK8 MAPKAP1 MAPRE1 MAPRE2 MARCHF10 MASTL MAT2B MATN1 MAX MB MCEMP1 MCU MCUB MCUR1 ME1 MEA1 MED21 MED27 MED28 MED30
MEI4 MEIS2 MELK MEOX1 MFAP2 MFF MGST3 MINDY3 MIOX MIPEP MKLN1 MLLT10 MLLT3 MLXIPL MMADHC MMP12 MMP27 MOCOS MOCS1 MORF4L2 MPHOSPH6 MPZL1 MROH7 MRPL24 MRPL48
MS4A2 MSANTD3 MSH4 MSL3 MTHFD2 MTHFS MTMR2 MTUS1 MUC16 MUSK MX1 MXD1 MYH11 MYH15 MYH2 MYNN MYO5B MYOCOS MYOM2 NAA30 NAE1 NATD1 NBEA NCOA4 NDFIP2
NDUFAB1 NDUFAF4 NECAB2 NEDD1 NEDD4L NEK1 NEK7 NFIL3 NFU1 NFXL1 NGLY1 NINJ1 NINJ2 NIT2 NLGN1 NLRP14 NOS1AP NPFFR2 NPM2 NR1D1 NR2E1 NRG4 NSDHL NSF NSUN4
NTM NTPCR NUBPL NUDT5 NUDT7 NUF2 NUP214 NUP37 NUP54 NUTF2 NYAP2 OBI1 OCIAD1 OLFM1 OLFM4 OOEP OOSP1 OOSP2 OR8I2 ORC5 OS9 OSBPL5 OSBPL9 OSER1 OTUB2
PACSIN1 PAH PAIP1 PALM2AKAP2 PALS1 PAN2 PANX2 PARD3 PARD6B PARL PARP12 PATJ PCBD1 PCDH15 PCID2 PCM1 PCNA PDE1B PDHX PDLIM1 PECR PEX13 PEX7 PFN4 PGM5
PHF6 PHF7 PHOSPHO2 PIAS1 PIGC PIGF PIK3CD PIK3R1 PKD2L2 PKN1 PLA2G4C PLAC8 PLCB4 PLCE1 PLD1 PLEK PLK4 PMF1 PMP22 PNRC1 POC1A POFUT2 POLD3 POLR2C POU5F1
PPIP5K2 PPME1 PPP1R10 PPP1R12A PPP1R1B PPP3R1 PRDX1 PRDX2 PRELP PRKCB PRMT2 PROS1 PROX1 PRSS48 PSEN1 PSENEN PSMD10 PSMF1 PSRC1 PSTPIP2 PTBP2 PTER PTHLH PTPN22 PTPRQ
PTPRR PTTG1 R3HDM4 RAB11A RAB14 RAB18 RAB2A RAB38 RAB3B RAB3D RAB3GAP2 RAB4A RAB7A RAC1 RAE1 RAI14 RALBP1 RAPGEF4 RAPGEF5 RASA2 RASA4 RASSF1 RASSF6 RBFOX1 RBM18
RBM38 RBM44 RBPMS2 RCHY1 RDH11 REEP2 RELA REM2 RERG RESF1 REXO2 RGS17 RHCE RHPN2 RICTOR RIN3 RIOK1 RIPK1 RIPPLY2 RNASE6 RNF114 RNF146 RNF181 RNF185 RNF220
RNF34 RNF38 RORA RPAP2 RPGRIP1L RPS6KA5 RRAS2 RRM2B RSL1D1 RSPO2 RSU1 RTKN2 RTTN RUNX1T1 RUSF1 RWDD2B SAP130 SATB1 SATL1 SC5D SCG3 SCLT1 SCML2 SCYL2 SDHA
SDHAF4 SDS SEBOX SEC22A SEC61B SELENOF SELENOW SELP SENP1 SESTD1 SETD4 SFMBT1 SFR1 SH2D4B SH3BGRL3 SH3BP2 SHISA6 SHMT2 SHTN1 SI SIN3A SKAP1 SKAP2 SKIC3 SKP1
SLC15A5 SLC17A2 SLC20A1 SLC25A13 SLC25A15 SLC25A48 SLC30A3 SLC45A2 SLC4A8 SLC5A12 SLC6A20 SLC6A9 SLC9B1 SLC9D1 SLCO3A1 SLURP2 SMAD2 SMARCA2 SMCO2 SMIM11 SMIM14 SMIM30 SNRNP27 SNURF SORBS2
SOST SPAG7 SPART SPATS2 SPNS1 SPRY4 SPTBN1 SPTBN5 SRBD1 SRGAP1 SRGN SRI SRP72 SRPK1 SRPK2 SSBP2 SSPN STAM STARD3NL STAT3 STAT6 STAU2 STEAP4 STK32A STON2
STRN STX12 STX5 STXBP4 STXBP6 SUCLG2 SUMO3 SURF4 SUV39H2 SWI5 SYCE2 SYNDIG1 SYPL1 SYTL4 TAC3 TAF12 TAF9B TAFA1 TANK TAOK3 TBC1D15 TBL1XR1 TBX4 TBXT TCAIM
TCEA2 TCF7 TCL1A TDO2 TDP1 TDRD1 TECR TENT5B TERB1 TET3 TEX26 TFAP2E TGDS TGFB2 TH THBS4 THNSL1 THSD1 THSD7A TIAM1 TIMM21 TIPARP TK2 TLL1 TLR9
TM2D3 TMBIM6 TMCO5A TMED10 TMEM106C TMEM108 TMEM117 TMEM156 TMEM176B TMEM182 TMEM230 TMEM232 TMEM243 TMEM255B TMEM26 TMEM60 TNFAIP8 TNFSF11 TNPO1 TOM1L1 TOMM34 TOR1A TP53INP2 TPD52 TPGS2
TPI1 TRAFD1 TRAM1 TRANK1 TRAPPC2 TRAPPC3L TRIM13 TRIM15 TRIM60 TRIM75 TRMT112 TRPS1 TSGA10 TSHZ2 TSPAN9 TTC23 TTC9C TTK TUBAL3 TUBB2A TUBB3 TUSC3 TWIST2 TXN2 TXNDC16
TXNDC2 TXNDC5 U2AF1L4 UBA3 UBE2D3 UBE2G1 UBE2I UBL4B UCHL1 UHRF1 UMODL1 UNC50 USH2A USO1 USP15 USP18 USP2 USP28 USP3 USP30 USP4 USP46 USP9X UXS1 VDAC3
VEZF1 VGLL1 VPS13A VPS35 VPS4A VPS50 VPS72 VRTN VTA1 VTI1B VWA8 WBP2 WDR1 WDR17 WDR72 WDR82 WEE2 WFDC3 WFS1 WNT7A WRN WWOX YEATS4 YIPF6 YTHDF3
YWHAE YWHAZ ZBED3 ZC3H3 ZC3H6 ZC4H2 ZCCHC8 ZFHX3 ZFYVE21 ZKSCAN5 ZMYND10 ZNF18 ZNF277 ZNF280B ZNF385B ZNF655 ZNF692 ZNFX1

Set: GSE149264,GSE149267_9_v_1_trp53_mouse
wt early 2 cell rep embryo tag mouse vs trp53 mz ko late 2 cell rep embryo tag mouse (RummaGEO, )
Study: GSE149264, GSE149267
Link: https://rummageo.com/term-search?q=GSE149264,GSE149267
